Screen: Decreased drug resistance in A-549, Cisplatin 30.0 µM
Species: Homo sapiens
Database: BioGRID ORCS
Description: KO of the hit gene results in increased sensitivity to cisplatin
Cells: A-549 (Lung Cancer Cell Line)
Setup: Drug Exposure, 10 Days, Cisplatin 30.0 µM
Phenotype: response to chemicals
Library: GECKO (CRISPRn, knockout, Cas9)
Format: Pool, negative selection
Genes scored: 214
Analysis: RIGER
Study: Tian M (2023), PMID 36584827

Hits (214):
APBB2, ZMYND8, SLC26A3, VLDLR, NR1I3, DNM2, TLR10, ETV1, PRKN, LMTK1, CYP26A1, FCAR, KLHDC2, TFR2, RHOBTB2, SCML1, LEF1, NSMAF, STOML1, TRIM23, LGALS1, SMARCA4, TMEM213, PDGFA, MADD,
VIP, TNK1, TP53, SLC41A2, SH3GLB1, TGFBR3, SEC14L4, N4BP3, CCR8, MID2, PML, STRN3, ZNF420, TRIM6, TNFSF4, MAP3K20, PDHA1, SLC38A10, PRR29, CCNA1, GPX1, MELK, OPCML, NTAN1, DNAI4,
H3-3A, ACTL8, MBNL2, NEMP1, NEK7, STK31, GPR137, MARK2, GPN1, TMEM260, PLTP, NLRP7, ACOX1, NTM, SP100, MMD2, SLC16A4, DCTD, SLC25A13, NEK11, HNRNPCL1, ABI3, STEAP3, ERLEC1, ITPR1,
PLEC, PRAP1, BAIAP2, ZNF419, DHRS1, GPX5, PPP2R1B, CSTA, DHRS2, PIAS2, MPRIP, SLC8A3, INTS7, PPP6R3, TMOD2, LDB1, SMR3A, RAP1GDS1, AIFM3, FAM13B, ADGRG3, HCAR2, MLF2, OGDH, LHX3,
LIN54, P2RX4, THRA, GCNT2, PLB1, PUF60, SMOX, CYP2A7, ADAM15, NHERF4, NCKAP5, OR2H1, ZNF568, PKP1, CNKSR2, CLDND1, RUNX1T1, CIMIP4, TRPV3, UGT1A9, UBE3A, ABCB9, AQP1, LRCH4, USP33,
DALRD3, GPC3, QPCTL, NOS3, ZC4H2, NCDN, DDR1, SLC13A3, EFNA4, RAB11A, EPHA2, HMGCS2, CDK14, SNAP91, TMEM237, ANTXR1, CLEC12B, SLC23A3, NOSTRIN, ATN1, ELAVL3, ZNF438, SOX1, CDC25A, TOPORS,
DCTN5, MYB, SEMA5B, DIAPH1, JCAD, ZDHHC15, ARHGAP6, SMNDC1, ASCL2, ZSCAN21, ADCYAP1R1, FHIP1B, ZNF844, PACRGL, FGFR2, SORBS1, NRP1, KYAT3, FGF13, SURF1, PEBP1, SKOR1, CDHR5, HAL, SLC66A1LP,
DNAH1, ANO6, FHIP2A, TATDN3, CHRDL1, ADGRE1, F7, CNTLN, SLC26A5, RGS9, ATP2A3, ATP2A2, SLC4A9, NR2C1, RBPJ, FBXO48, MAPRE1, LIM2, CALR, CSNK1G2, ZNF764, IRF9, FBXL6, ANGPT2, TNRC6C,
NEDD1, TPM1, QKI, HRCT1, SLC37A2, KIF4B, TMEM200A, ASL, ME2, TNP2, RPS27A, VPS4B, BANP, CARD18
